Anastrozole
Homo sapiens, Enrichr library LINCS L1000 Chem Pert Consensus Sigs

Set type: genes differentially expressed after treatment with a drug or compound
Resource: https://maayanlab.cloud/sigcom-lincs/#/Download

Up-regulated or higher (246):
ABAT, ABHD3, ACSL1, ACSL3, ACTR2, ADAM22, ADARB1, ADGRA3, AEBP1, AKAP12, ANGPT1, APOD, ARHGAP29, ARHGEF40, ARID1A, ARL6IP5, ARNT2, ARPC1B, AZGP1, BICC1, BNIP3, C1RL, C3, CA12, CALD1,
CAMK2N1, CASD1, CASP10, CCL19, CCN3, CCNA2, CCNB1, CD14, CD1D, CDC42EP3, CDH18, CDH6, CDKN2C, CENPU, CEP55, CHGB, CHMP6, CHST2, CKB, COL15A1, CP, CREB1, CRKL, CST6, CUX1,
CX3CR1, CYP1B1, DEGS1, DHRS2, DLD, DMXL2, DOCK10, DPYD, DTL, DUOX2, EFHD2, EGLN3, ELOVL5, ENC1, FABP6, FABP7, FASN, FEN1, FKBP4, FOXA1, FSD1, FXYD2, FYB1, G6PD, GAL,
GBP1, GCG, GCH1, GEM, GNAI1, GNAS, GNE, GNG11, GSDMB, HHEX, HIRA, HMGB1, HMMR, HOXB6, HOXC6, HSP90AA1, HSPA9, IDH1, IFI16, IGF2BP3, IGFBP5, IKZF1, IMPA2, ING2, IRF8,
IRS2, ITGAE, ITPR1, KANK2, KCNJ16, KCNN2, KIF1B, KIF20A, KRT15, L1CAM, LAMA4, LAMB1, LAT2, LEF1, LGALS2, LIMCH1, LMNB1, LPP, LTB, LTF, MAGEA12, MAGEA3, MAGEA4, MAGEA6, MAGEB2,
MAN1C1, MAOA, MARCKS, MARCKSL1, MCM10, MCM3, MEIS2, MICALL1, MIS18BP1, MS4A6A, MXRA5, MYLK, NAA15, NAMPT, NBPF10, NCKAP1L, NDC80, NDRG1, NEDD9, NELL2, NFE2L3, NINJ1, NIT1, NMT2, NMU,
NOTCH1, NOTCH2, NPTX2, NR2F1, NR2F2, NR4A2, NREP, NRN1, NUP85, NUSAP1, NVL, OPN3, PBX3, PCLO, PCP4, PCSK1, PDAP1, PDE10A, PDE9A, PDGFD, PEX11A, PGAM1, PGF, PHYH, PI4KA,
PIGB, PIP, PLA2G2A, PLN, PLOD2, PPP1R13B, PPT1, PRAME, PRC1, PRKACB, PRKAR2B, PRKCA, PROS1, PRUNE2, PTGER4, PUF60, RAB20, RAC2, RAD23B, RARRES1, RNASE2, RND3, RNF128, RNF144A, RRM2,
RTN1, RUFY3, RXRA, SC5D, SCN3A, SCRIB, SH2B3, SIDT2, SLBP, SLC39A6, SLC3A1, SLC4A4, SLC6A8, SMPDL3A, SNX10, SOAT1, SOBP, SPP1, SRPK2, SSX1, STMN1, SVIL, TARP, TAX1BP3, TBC1D9,
TBL1X, TCAF1, TCF7L2, TCN1, TFF1, TIMELESS, TMEM106C, TMEM135, TMEM158, TMEM176B, TMEM255A, TNC, TOP2A, TRAPPC3, TRIB3, TRMT5, TYMS, VCAN, VTCN1, YME1L1, ZWINT

Down-regulated or lower (247):
CARMIL1, ECM1, SLC1A1, PKP4, ANXA5, CACNA2D2, GPC4, SFTPC, PPP1R3C, SLC75A1, RNH1, MGLL, BTG1, TACSTD2, KLF6, IFITM2, AMDHD2, LTBP3, GPER1, EIF2S3, KCNN4, GSN, SIRT3, SCGB2A2, GPC3,
AQP1, GJA1, LAMC2, MYRF, RNASE1, CTSH, KRT8, HPGD, DAPK1, SERINC3, IFI27, HLA-DRA, CYTL1, CREB3L1, OBSL1, QPRT, MYBPC1, PLK2, GPX7, ZNF593, SIK1, WIF1, LAMP3, LMCD1, SLC39A8,
LGALS3, SEMA3B, KCNJ2, TAF10, IFI44L, AREG, CYBA, ARF4, CA2, KLK10, ISG15, CYB5R1, BTG3, DDX21, ARAP2, PENK, KRT7, AKR1C2, EPHX1, DEFB4A, CSTB, SHC1, TRAF3IP2, SLC17A5, IFITM1,
ATRAID, APOE, NFE2L1, CXCL3, IL1R1, STC2, SSR4, PTGS2, SERPINH1, TIMP2, IER5, LHFPL2, FTH1, MNAT1, FGF2, TNNT1, FKBP14, TRMT112, HDAC5, TGFBR2, FZD10, HDLBP, TXN, SLC47A1, MAST4,
CLC, MEF2C, ITM2A, RPL35A, GALNT6, RABAC1, ELN, SRC, CD52, HLA-C, MAFF, ZIC1, BCAT1, SERPINB1, KDSR, THBD, SAT1, ABHD4, TNIP1, SCGB1A1, KLK12, GNA15, MFAP2, MAPK13, ADGRG2,
TFRC, GAS6, FOSB, EFHD1, HLA-F, EZR, CXCL2, CHAC1, CLDN10, IFIT1, PRODH, VEGFD, CRIP1, GPX1, PRKCQ, FOLR1, CRIP2, CXCL5, EPCAM, PDLIM1, SERF2, TUBB6, HLA-B, FST, MOXD1,
LGALS3BP, TSC22D3, SPRR3, CKS2, EYA2, RASSF2, RBP1, HSPA2, TM4SF1, ITGA10, SOX17, GAPDH, MYL6B, TPM2, MSX1, PFKL, WEE1, DPH2, SLC6A14, CALHM2, GPX4, IFIT3, MFAP4, HMOX1, CST3,
COCH, SLC7A11, IFITM3, KLF5, KRT23, IFI6, RGCC, CD74, AMIGO2, ANXA1, CFB, BMP6, COX7A2, MRPS16, PPP1R15A, RRAGD, YIF1A, CDC25B, ADIRF, OPHN1, MX1, PECR, WIPI1, PTGDS, ACSL5,
SH3YL1, FGFR1, RPL36, FAM107A, CTSE, LAGE3, TXNDC9, DKK1, PABPC4, CPA3, DYNC1I1, SST, GSTP1, OXTR, ST6GALNAC2, HMGA1, ANOS1, TPBG, MRC2, TSPAN8, SQSTM1, ESR1, S100P, VPS35, ALPP,
SCGB1D2, SCGB2A1, TMEM59, ROBO1, FCGRT, HERC6, HERPUD1, SPTBN1, TNNC1, AKIRIN1, NR1H2, AKR1C1, SERPINA1, APOC2, EMX2, KLK11, CHN2, EPAS1, FGF9, PIP5K1B, DKK4, ANO1
